BRD-K36198571_WAY 170523_HCC515_24.0_h_10.0_um
Homo sapiens, Harmonizome dataset LINCS L1000 CMAP Signatures of Differentially Expressed Genes for Small Molecules

Set type: small molecule perturbation
Association: gene-small molecule associations by differential expression of gene following small molecule perturbation
Measurement: gene expression by L1000 assay

Increased expression (108):
1060P11.3, ADAMTS5, ADGRG1, ADM, AK4, ALDH1A2, ALDOC, AREG, ARG1, ARG2, ASNS, ASS1, ATF3, AZU1, BEX4, BNIP3, BNIP3L, C14orf132, CA2, CAMK2N1, CCND2, CD24, CD9, CHAC1, CHGB,
CHMP2B, CPE, CRABP2, DDX3Y, DSP, EGFR, ENO2, F11R, FADS3, FAM162A, FGB, FZD1, GBE1, GLRX, GOLGA8A, GPNMB, H1-2, H2BC21, HBB, HK2, HMOX1, HSPA13, IGFBP2, IGFBP3, IGFBP5,
INA, ISYNA1, KDM5D, KLF11, LOX, MME, MMP2, MXI1, NDRG1, NEFH, NELL2, NTRK2, P4HA1, P4HA2, PCK2, PDE2A, PDGFA, PEG10, PEG3, PFKFB3, PFKL, PGK1, PPP1R13B, PTGER3, RETREG1,
RHOBTB3, RIMS3, RNASE2, RPS4Y1, SARS1, SCG5, SCGB1D2, SCGB2A2, SCUBE2, SLC2A1, SLC2A3, SLC38A1, SLC6A8, SLC7A11, SNAI2, SPAG4, SST, STC2, SYNE3, THBS1, TIPARP, TMEM45A, TNIP1, TRIB3, TSC22D3,
TXNIP, UCHL1, UGDH, VEGFA, VSNL1, WIPI1, WT1, ZNF91

Decreased expression (52):
BAG2 BMI1 BST2 BZW2 CBR3 CDC25A CHL1 CKS2 COL3A1 DCK ELK3 EPN2 HES1 HEXIM1 HOXA5 ID1 ID2 IFI44L IFITM1 IFITM2 IGFBP7 KCTD12 KIF20A LIG1 MCM3
MDFIC MSRB2 MYBL2 NFIB NME4 NOP56 PARP2 PLAAT4 PLAC8 POLE2 PRKAR2B PSMB8 PSMC3IP RFC2 S100A2 SERPINE2 SHCBP1 SLC4A4 SMC1A SPRR3 SRSF7 STAT1 SYNM TARBP1 TM4SF1
TNFSF10 TSPAN13
